Set: CRCGN015_MCF10A.TP53.M_24H:N19
Species: Homo sapiens
Database: Harmonizome dataset Carcinogenome Chemical Perturbation Carcinogenicity Signatures
Description: DMSO perturbation at 24 h in MCF10A.TP53.M (Carcinogenome)
Set type: small molecule perturbation
Association: gene-small molecule perturbation associations by differential expression of gene following small molecule perturbation
Measurement: gene expression by L1000 assay

Increased expression (47):
ZNF586, DYRK3, IDE, ABHD4, RELB, STK10, TBX2, TSPAN6, PCK2, ACAA1, ZNF134, BTK, KLRB1, ZNF419, CADM1, YTHDF1, CEBPD, ENTPD7, RRP12, HHEX, ZNF304, CSF2RB, ENTPD1, ZNF222, BAX,
NOSIP, CERK, TMEM204, KIF11, BCL3, PKIG, TNFRSF4, FOXF1, PDE3A, ZNF211, NQO2, HYOU1, HACD3, BUB1B, ARAP3, MLC1, SMYD5, SPARCL1, HBB, SMAD3, CYP4F2, EXOSC5

Decreased expression (44):
HSPA1A, CYCS, CDC45, TCTA, UQCR10, BLCAP, RPS5, CD81, ALDH7A1, TLE1, ZMYM2, GRN, RPL34, EIF4A3, COX5A, CTSL, ATP1B3, LACTB2, NDUFA1, ANXA5, RPL39, RPS19, RLIM, INTS3, IDH3G,
SNRPD3, EEF1B2, COMMD1, PCCB, SKIC2, SH2D1A, TDG, BCL10, NOX5, PPP1R14B, COX8A, PHKB, CKAP5, GARS1, RPS11, APOD, HSPB2, IGBP1, RPL36AL
